Gene list: Lumateperone (tosylate)_CFPAC-1
Species: Homo sapiens
Database: Harmonizome dataset Tahoe Therapeutics Tahoe 100M Perturbation Atlas
Description: Lumateperone (tosylate) perturbation in CFPAC-1 cell line (Tahoe Therapeutics)
Set type: drug perturbation
Association: gene-drug perturbation associations by differential expression of gene following drug perturbation
Measurement: gene expression by RNA-seq

Increased expression (100):
- HSP90B1 (heat shock protein 90 beta family member 1)
- ASPH (aspartate beta-hydroxylase)
- SPTBN1 (spectrin beta, non-erythrocytic 1)
- HSPA5 (heat shock protein family A (Hsp70) member 5)
- FNDC3B (fibronectin type III domain containing 3B)
- APOL1 (apolipoprotein L1)
- SMAD3 (SMAD family member 3)
- EFNA5 (ephrin A5)
- NAMPT (nicotinamide phosphoribosyltransferase)
- MYOF (myoferlin)
- ERRFI1 (ERBB receptor feedback inhibitor 1)
- AREG (amphiregulin)
- PTPN14 (protein tyrosine phosphatase non-receptor type 14)
- TGM2 (transglutaminase 2)
- DCBLD2 (discoidin, CUB and LCCL domain containing 2)
- HIF1A (hypoxia inducible factor 1 subunit alpha)
- EPAS1 (endothelial PAS domain protein 1)
- KYNU (kynureninase)
- CANX (calnexin)
- BICC1 (BicC family RNA binding protein 1)
- PDIA4 (protein disulfide isomerase family A member 4)
- STAT1 (signal transducer and activator of transcription 1)
- TXNIP (thioredoxin interacting protein)
- VMP1 (vacuole membrane protein 1)
- FAM3C (FAM3 metabolism regulating signaling molecule C)
- PLOD2 (procollagen-lysine,2-oxoglutarate 5-dioxygenase 2)
- LRBA (LPS responsive beige-like anchor protein)
- PRELID2 (PRELI domain containing 2)
- GALNT2 (polypeptide N-acetylgalactosaminyltransferase 2)
- PARP14 (poly(ADP-ribose) polymerase family member 14)
- HSP90AB1 (heat shock protein 90 alpha family class B member 1)
- MYH9 (myosin heavy chain 9)
- MX1 (MX dynamin like GTPase 1)
- SH3KBP1 (SH3 domain containing kinase binding protein 1)
- RNF213 (ring finger protein 213)
- CTNND1 (catenin delta 1)
- NPM1 (nucleophosmin 1)
- EHF (ETS homologous factor)
- PDIA3 (protein disulfide isomerase family A member 3)
- TEAD1 (TEA domain transcription factor 1)
- CD2AP (CD2 associated protein)
- JAK1 (Janus kinase 1)
- PHF3 (PHD finger protein 3)
- HIVEP2 (HIVEP zinc finger 2)
- RIGI (RNA sensor RIG-I)
- ITGB1 (integrin subunit beta 1)
- EXT1 (exostosin glycosyltransferase 1)
- WWTR1 (WW domain containing transcription regulator 1)
- SEMA3C (semaphorin 3C)
- AFF1 (ALF transcription elongation factor 1)
- IFI16 (interferon gamma inducible protein 16)
- OGA (O-GlcNAcase)
- TFPI (tissue factor pathway inhibitor)
- GFPT1 (glutamine--fructose-6-phosphate transaminase 1)
- SEPTIN2 (septin 2)
- CALR (calreticulin)
- DYNC2H1 (dynein cytoplasmic 2 heavy chain 1)
- TMEM51 (transmembrane protein 51)
- MAL2 (mal, T cell differentiation protein 2)
- MBNL1 (muscleblind like splicing regulator 1)
- ANO6 (anoctamin 6)
- RBM39 (RNA binding motif protein 39)
- SP100 (SP100 nuclear body protein)
- GBE1 (1,4-alpha-glucan branching enzyme 1)
- RNF19A (ring finger protein 19A, RBR E3 ubiquitin protein ligase)
- RIMKLB (ribosomal modification protein rimK like family member B)
- LIFR (LIF receptor subunit alpha)
- HKDC1 (hexokinase domain containing 1)
- KDM3A (lysine demethylase 3A)
- INSIG2 (insulin induced gene 2)
- DNMBP (dynamin binding protein)
- SGMS2 (sphingomyelin synthase 2)
- ENO1 (enolase 1)
- ANXA1 (annexin A1)
- GPRC5A (G protein-coupled receptor class C group 5 member A)
- IFIT3 (interferon induced protein with tetratricopeptide repeats 3)
- HILPDA (hypoxia inducible lipid droplet associated)
- PCBP2 (poly(rC) binding protein 2)
- MT1X (metallothionein 1X)
- AKAP12 (A-kinase anchoring protein 12)
- ICAM1 (intercellular adhesion molecule 1)
- TOP2A (DNA topoisomerase II alpha)
- NFE2L1 (NFE2 like bZIP transcription factor 1)
- SERINC3 (serine incorporator 3)
- NAALADL2 (N-acetylated alpha-linked acidic dipeptidase like 2)
- TGFB2 (transforming growth factor beta 2)
- IFIT1 (interferon induced protein with tetratricopeptide repeats 1)
- CCNL1 (cyclin L1)
- ITGA3 (integrin subunit alpha 3)
- DST (dystonin)
- UGDH (UDP-glucose 6-dehydrogenase)
- NTN4 (netrin 4)
- LOX (lysyl oxidase)
- TES (testin LIM domain protein)
- RERE (arginine-glutamic acid dipeptide repeats)
- EREG (epiregulin)
- ATP1B1 (ATPase Na+/K+ transporting subunit beta 1)
- STAU1 (staufen double-stranded RNA binding protein 1)
- GAREM1 (GRB2 associated regulator of MAPK1 subtype 1)
- HPCAL1 (hippocalcin like 1)

Decreased expression (100):
- DTNA (dystrobrevin alpha)
- TMSB10 (thymosin beta 10)
- FUT8 (fucosyltransferase 8)
- B2M (beta-2-microglobulin)
- LAMB3 (laminin subunit beta 3)
- HLA-B (major histocompatibility complex, class I, B)
- HLA-A (major histocompatibility complex, class I, A)
- EIF1 (eukaryotic translation initiation factor 1)
- HMGA1 (high mobility group AT-hook 1)
- PARD3 (par-3 family cell polarity regulator)
- S100A6 (S100 calcium binding protein A6)
- LAMC2 (laminin subunit gamma 2)
- TANC2 (tetratricopeptide repeat, ankyrin repeat and coiled-coil containing 2)
- SEMA3A (semaphorin 3A)
- CP (ceruloplasmin)
- KRT19 (keratin 19)
- IFI27 (interferon alpha inducible protein 27)
- RCOR1 (REST corepressor 1)
- TMEM165 (transmembrane protein 165)
- GRB10 (growth factor receptor bound protein 10)
- KMT2C (lysine methyltransferase 2C)
- ITGA6 (integrin subunit alpha 6)
- PTMA (prothymosin alpha)
- JUP (junction plakoglobin)
- CD55 (CD55 molecule (Cromer blood group))
- HSPG2 (heparan sulfate proteoglycan 2)
- ISG15 (ISG15 ubiquitin like modifier)
- RPL35A (ribosomal protein L35a)
- SCD (stearoyl-CoA desaturase)
- NPAS2 (neuronal PAS domain protein 2)
- EGR1 (early growth response 1)
- MACF1 (microtubule actin crosslinking factor 1)
- MMP7 (matrix metallopeptidase 7)
- FLNB (filamin B)
- PLAT (plasminogen activator, tissue type)
- AGRN (agrin)
- BCAT1 (branched chain amino acid transaminase 1)
- ZFAND3 (zinc finger AN1-type containing 3)
- IGF2BP2 (insulin like growth factor 2 mRNA binding protein 2)
- GNB1 (G protein subunit beta 1)
- DIP2C (DIP2 acetate--CoA ligase C (putative))
- MT2A (metallothionein 2A)
- HLA-E (major histocompatibility complex, class I, E)
- TPT1 (tumor protein, translationally-controlled 1)
- SERPINA1 (serpin family A member 1)
- AFF4 (ALF transcription elongation factor 4)
- BMPR2 (bone morphogenetic protein receptor type 2)
- UBE2H (ubiquitin conjugating enzyme E2 H)
- ITGB4 (integrin subunit beta 4)
- MAML2 (mastermind like transcriptional coactivator 2)
- PLS3 (plastin 3)
- SERPINB1 (serpin family B member 1)
- MCU (mitochondrial calcium uniporter)
- PRKCA (protein kinase C alpha)
- LAMA5 (laminin subunit alpha 5)
- SPAG9 (sperm associated antigen 9)
- SLCO4A1 (solute carrier organic anion transporter family member 4A1)
- RANBP17 (RAN binding protein 17)
- CDC42BPB (CDC42 binding protein kinase beta)
- SLC7A11 (solute carrier family 7 member 11)
- PADI1 (peptidyl arginine deiminase 1)
- NCKAP5 (NCK associated protein 5)
- TAPBP (TAP binding protein)
- ESYT2 (extended synaptotagmin 2)
- ERO1A (endoplasmic reticulum oxidoreductase 1 alpha)
- MBOAT2 (membrane bound glycerophospholipid O-acyltransferase 2)
- FOXO3 (forkhead box O3)
- SLC2A1 (solute carrier family 2 member 1)
- IGFBP3 (insulin like growth factor binding protein 3)
- KDM2A (lysine demethylase 2A)
- RPLP1 (ribosomal protein lateral stalk subunit P1)
- ZFP36L1 (ZFP36 like 1 zinc finger CCCH-type)
- RREB1 (ras responsive element binding protein 1)
- SQSTM1 (sequestosome 1)
- SLK (STE20 like kinase)
- VIM (vimentin)
- KCNK1 (potassium two pore domain channel subfamily K member 1)
- CNRIP1 (cannabinoid receptor interacting protein 1)
- RPS8 (ribosomal protein S8)
- CSTB (cystatin B)
- LMO7 (LIM domain 7)
- BIRC6 (baculoviral IAP repeat containing 6)
- RPS14 (ribosomal protein S14)
- MAST4 (microtubule associated serine/threonine kinase family member 4)
- PLEC (plectin)
- RPS25 (ribosomal protein S25)
- RALA (RAS like proto-oncogene A)
- KLC1 (kinesin light chain 1)
- ITSN2 (intersectin 2)
- DSG2 (desmoglein 2)
- RPS29 (ribosomal protein S29)
- GNAS (GNAS complex locus)
- DHRS9 (dehydrogenase/reductase 9)
- JMJD1C (jumonji domain containing 1C)
- MARK3 (microtubule affinity regulating kinase 3)
- GABRP (gamma-aminobutyric acid type A receptor subunit pi)
- IFITM1 (interferon induced transmembrane protein 1)
- TPM4 (tropomyosin 4)
- RPL31 (ribosomal protein L31)
- ARHGAP32 (Rho GTPase activating protein 32)
